LJP006 BT20 24H-dasatinib-3.33
Homo sapiens, Enrichr library LINCS L1000 Chem Pert

Set type: genes differentially expressed after treatment with a drug or compound
Resource: https://clue.io/

Up-regulated or higher (68):
APOD, BCL6, BDH2, BST2, C3, CA12, CEBPA, CEBPD, CES1, CFB, CFI, CHI3L1, CLDN3, CLU, CREG1, CRIP1, CTSH, CYP4B1, DLK1, DPP4, EPHX1, F13A1, GAS1, GATM, GLRX,
GLUL, GUCY1B1, H1-2, H2AC6, H2BC5, HBB, HNMT, IFITM1, IGL, LCN2, LPIN2, LRIG1, LTF, LXN, LY96, PHYH, PLAAT4, PLCB1, PYCARD, RAB31, RARRES1, RNASE1, RPS4Y1, RTN2, S100A8,
SCPEP1, SELENBP1, SELENOP, SERPING1, SERPINI1, SH3BGRL, SOD2, SPRY1, SRGN, SSBP2, TMEM100, TMT1A, TPD52L1, TSC22D3, TSPAN12, TXNIP, TYROBP, VAV3

Down-regulated or lower (67):
ACTA2, ACTN1, ANXA3, AP1S1, AREG, ARL4C, AXL, CAV1, CAVIN1, CCN1, CCND1, CD24, CDC42EP3, CHGB, CLTB, COL4A2, COL5A1, DNAJC6, EFNB2, EIF4A1, EXT1, FABP5, FGFBP1, FLNA, FLNB,
FOSL1, FXYD5, GPRC5A, ID1, ID3, IFRD2, IRAK1, ITGA6, JUN, KLF10, KRT14, KRT17, KRT5, KRT6A, KRT6B, L1CAM, LOXL2, MICAL2, MYBL1, NR2F6, PHLDA2, PLSCR3, PMEPA1, S100A2, SERPINB5,
SERPINE1, SFN, SLC2A1, SLC2A3, SPRR1A, TAGLN, TGFBI, THBS1, TNC, TPM1, TPM2, TPM4, TUBB2A, TUBB6, UAP1, VCL, XIST
